Organism: Homo sapiens
Source: Enrichr library LINCS L1000 Chem Pert
Set type: genes differentially expressed after treatment with a drug or compound
Resource: https://clue.io/

Up-regulated or higher (62):
- ABR (ABR activator of RhoGEF and GTPase)
- ALDH4A1 (aldehyde dehydrogenase 4 family member A1)
- APOC1 (apolipoprotein C1)
- ARL2BP (ARF like GTPase 2 binding protein)
- ASGR2 (asialoglycoprotein receptor 2)
- ATAD2 (ATPase family AAA domain containing 2)
- ATP6V1D (ATPase H+ transporting V1 subunit D)
- B9D2 (B9 domain containing 2)
- BATF (basic leucine zipper ATF-like transcription factor)
- BEX4 (brain expressed X-linked 4)
- BRCA2 (BRCA2 DNA repair associated)
- C5 (complement C5)
- CA12 (carbonic anhydrase 12)
- CASKIN2 (CASK interacting protein 2)
- CBFA2T2 (CBFA2/RUNX1 partner transcriptional co-repressor 2)
- CCDC144A (coiled-coil domain containing 144A)
- CELSR3 (cadherin EGF LAG seven-pass G-type receptor 3)
- CEND1 (cell cycle exit and neuronal differentiation 1)
- CIZ1 (CDKN1A interacting zinc finger protein 1)
- CLIP1 (CAP-Gly domain containing linker protein 1)
- CLPX (caseinolytic mitochondrial matrix peptidase chaperone subunit X)
- CR2 (complement C3d receptor 2)
- CSF2RA (colony stimulating factor 2 receptor subunit alpha)
- CYP2E1 (cytochrome P450 family 2 subfamily E member 1)
- DCAF11 (DDB1 and CUL4 associated factor 11)
- DSG2 (desmoglein 2)
- ECD (ecdysoneless cell cycle regulator)
- EP300 (EP300 lysine acetyltransferase)
- GAR1 (GAR1 ribonucleoprotein)
- GRIN1 (glutamate ionotropic receptor NMDA type subunit 1)
- HSPG2 (heparan sulfate proteoglycan 2)
- IDUA (alpha-L-iduronidase)
- IGHM (immunoglobulin heavy constant mu)
- KAT8 (lysine acetyltransferase 8)
- KLHL20 (kelch like family member 20)
- KLHL26 (kelch like family member 26)
- LDLRAP1 (low density lipoprotein receptor adaptor protein 1)
- NAXD (NAD(P)HX dehydratase)
- NOTCH1 (notch receptor 1)
- NPAS2 (neuronal PAS domain protein 2)
- POLR1HASP (POLR1H antisense, pseudogene)
- PPP1CA (protein phosphatase 1 catalytic subunit alpha)
- PPP1R14B (protein phosphatase 1 regulatory inhibitor subunit 14B)
- SASH3 (SAM and SH3 domain containing 3)
- XK (X-linked Kx blood group antigen, Kell and VPS13A binding protein)
- ZBTB35 (zinc finger and BTB domain containing 35)
- ZNF821 (zinc finger protein 821)
- ZNF83 (zinc finger protein 83)
- ZNF839 (zinc finger protein 839)
- ZNF84 (zinc finger protein 84)
- ZNF862 (zinc finger protein 862)
- ZNF93 (zinc finger protein 93)
- ZNHIT1 (zinc finger HIT-type containing 1)
- ZNRF4 (zinc and ring finger 4)
- ZP2 (zona pellucida glycoprotein 2)
- ZPBP (zona pellucida binding protein)
- ZRSR2 (zinc finger CCCH-type, RNA binding motif and serine/arginine rich 2)
- ZSCAN12 (zinc finger and SCAN domain containing 12)
- ZSCAN16 (zinc finger and SCAN domain containing 16)
- ZYX (zyxin)
- ZZEF1 (zinc finger ZZ-type and EF-hand domain containing 1)
- ZZZ3 (zinc finger ZZ-type containing 3)

Down-regulated or lower (33):
ARID5B, BCR, CACNG4, CALM1, CAMK1G, CARMIL1, CCNC, CD58, CDC14B, CDC40, CLDN7, CLSPN, CUL4B, DTNA, ENPP1, EXT1, HAVCR1, HLA-DRA, HSPA13, ISL1, KLF9, NPRL3, PTPRF, RGS2, TAFAZZIN,
TMEM230, TNFRSF4, TSKU, XBP1, ZNF451, ZWINT, ZXDB, ZXDC

Gene set: CPC004 HA1E 6H-clomid-10.0
